Gene set: PARK7 KD human GSE5519 sample 2379
Species: Homo sapiens
Database: Enrichr library Gene Perturbations from GEO
Study: GSE5519
Set type: genes differentially expressed after knockdown, knockout, mutation or overexpression of the named gene
Resource: http://www.ncbi.nlm.nih.gov/geo/

Up-regulated or higher (270):
AARS1 ABCF1 ACAT1 ACTB ACTG1 ACTN4 AGPAT1 AHNAK2 AKAP12 ALDOA AMIGO2 ANP32B ANXA2 ANXA4 ANXA5 AP2M1 AP2S1 AP3S1 ARL5A ARMCX6 ARPC1A ATF4 ATP1A1 ATP5MF ATP5MG
ATP5MJ ATP5PB ATP6V0C ATP6V0D1 ATP6V1G1 BAG6 BASP1 BLOC1S5 BOLA2 C11orf68 C19orf53 CANX CAPNS1 CCN1 CCN2 CD164 CD63 CD81 CDC25B CDK2AP1 CEBPB CFL1 CKAP4 CLIC1 COA3
COMMD8 COPS4 CORO1C COX6A1 COX8A CRELD2 CSNK2B CSTB CTSA CTSB CYB5R3 DCTN3 DDX47 DENR DSE DSTN DYNLRB1 ECHS1 EEF2 EIF1 EIF1B EIF3B EIF3CL EIF3F EIF4A1
EIF4EBP1 EIF6 EMC6 EMP3 ENSA EREG FAM114A1 FAM32A FAM3C FAU FBL FOSL1 FTH1 FTH1P5 FTL FXYD5 G0S2 G3BP2 GABARAP GAPDH GARS1 GET3 GMFB GNG11 GNG5
GNPDA1 GOLGA7 GPAA1 GPX4 H1-2 H3P6 HADHB HARS1 HDAC1 HMGA2 HNRNPA1P10 HNRNPAB HSP90B1 HSPA1A HSPB1 HYOU1 IER2 IER3 IRAK1 KARS1 KCMF1 KDELR1 KDELR2 LDOC1 LGALS1
LRRC59 MAGEA3 MAGEB2 MANF MAPK6 MAPRE1 MEA1 METTL9 MIF MIR1244-3 MKNK2 MRPL49 MSN MTCH2 MYC NDUFA8 NDUFB6 NDUFS2 NDUFS3 NELFE NEU1 NHP2 NID2 NME1 NME4
NOP10 NPC2 NRAS ODC1 P4HB PABPC4 PDIA6 PFDN2 PFKP PFN1 PFN2 PKM PLIN3 PNRC2 POLR2F PPIA PPIB PPP1R14B PPT1 PRDX1 PRDX4 PRR13 PSAP PSAT1 PSMB3
PTBP1 PTMA PTMAP5 PTTG1IP RABAC1 RAC1 RHOC RNF11 RPL13A RPL13AP6 RPL19 RPL23A RPL24 RPL26L1 RPL28 RPL32 RPL35 RPL37 RPL41 RPL8 RPLP0 RPLP1 RPLP2 RPS12 RPS15
RPS2 RPS21 RPS27A RPS29 RPS5 RPSA RTN4 S100A10 S100A11 S100A6 SARS1 SCRN1 SEC16A SEC61A1 SF3B2 SF3B5 SFN SH3BGRL3 SHLD2 SLC20A1 SLC25A6 SLIRP SNRPD2 SPCS1 SPP1
SRM SRP19 SUMO2 TAF10 TBPL1 TCEA1 TFPI2 TIMM8B TKT TM4SF1 TMBIM6 TMED9 TMEM158 TMEM33 TMSB10 TMSB4X TNFRSF12A TNFRSF1A TOMM22 TPM4 TRIM28 TSC22D1 TUBA1A TUBA1B TUBB
TUFM TUG1 TUSC3 UBA1 UBC UBE2M VAT1 VIM VOPP1 VPS26A VTI1B WBP11 WIPI2 YARS1 YBX1 YBX3 YWHAB YWHAQ YWHAZ ZNF207

Down-regulated or lower (330):
ACTR2, AIDA, AIMP2, ANKMY2, ANKRD46, ANP32E, ANXA1, ANXA2P2, ARL6IP1, ARL6IP5, ASNSD1, ASPH, ATAD2, ATOX1, ATP5F1A, ATP5F1E, ATP5MC3, ATP5PD, ATP6V0B, ATRAID, ATXN10, AURKA, AXL, B2M, BABAM1,
BBIP1, BIRC2, BIRC3, BNIP3, BTBD1, BUB3, BZW1, CALCOCO2, CALM2, CAP1, CAPZA1, CBX1, CBX3, CCL20, CCNB1, CCND1, CCNI, CCT2, CCT4, CCT7, CDC20, CDC42SE1, CDK1, CDK5RAP2, CDKN3,
CEP55, CHMP5, CHORDC1, CIAO2B, CKS1B, CKS2, CLNS1A, CMTM6, CNBP, COPS5, COX5A, COX5B, COX6B1, COXFA4, CRYZ, CSDE1, CTNNB1, CXCL1, CXCL2, CXCL5, CXCL8, DAZAP2, DCPH1, DDX1, DDX21,
DHX15, DLGAP5, DNAJA1, DNAJC15, DNTTIP2, DPYSL2, DUT, DYNLT1, EBP, EEF1A1P9, EEF1B2, EFR3A, EIF3D, EIF3E, EIF4A2, EXOSC9, FAM111A, GADD45A, GBE1, GCLM, GGCT, GGH, GLA, GLO1, GMNN,
GNG10, GTF2B, GTPBP4, H3-3B, H4C3, HDDC2, HIF1A, HINT1, HLA-C, HLTF, HMGB2, HMGN1, HMGN2, HMMR, HPF1, HSP90AA1, HSPA5, HSPD1, HSPE1, HUWE1, ID1, ID3, IDH1, ITGB3BP, KIF20A,
KIF2C, KLF10, KPNA2, KTN1, LBR, LDHA, LDHB, LEPROT, LGALS3, LYPLA1, MAD2L1, MAGEA4, MATR3, MCM6, MELK, MLF1, MLH1, MLLT11, MOB4, MORF4, MORF4L1, MRPL13, MRPL3, MRPL33, MRPL40,
MRPL48, MRPL9, MT1G, MT1H, MT1HL1, MT1X, MT2A, MTHFD2, MTHFD2L, MYL12A, MYL12B, NACA4P, NBPF10, NCOA4, NDC80, NDUFA1, NDUFB3, NEMF, NETO2, NOL11, NQO1, NUCLEOLIN, NUDT21, NUP153, NUP155,
NUP37, OAZ1, OPHN1, P4HA1, PAICS, PARK7, PBK, PCNA, PCNP, PDCD10, PFDN5, PGD, PGK1, PHB2, PIH1D1, PIR, PLOD2, POLE2, POLR2K, POMP, PPIF, PRC1, PRKACB, PRKRA, PRPF40A,
PSMA1, PSMA3, PSMA4, PSMA5, PSMA6, PSMB4, PSMB6, PSMB7, PSMC2, PSMD14, PSMD6, PSME2, PTGES3, PTTG1, RAB5IF, RACGAP1, RAI14, RARS1, RBMS1, RBX1, RCN1, RECQL, REEP5, REXO2, RFC4,
RPA2, RPL10A, RPL12, RPL13, RPL15, RPL21, RPL23, RPL26, RPL27A, RPL3, RPL34, RPL38, RPL39, RPL5, RPL7, RPL7A, RPL9, RPS19, RPS24, RPS25, RPS26, RPS27L, RPS3, RPS4X, RPS7,
RPS8, RRM2, RRN3, RTF2, SDCBP, SEC11A, SEC61B, SELENOT, SERPINB2, SET, SHCBP1, SLC25A3, SLC39A6, SLC7A11, SMC4, SNRPB2, SNRPD1, SNRPD3, SNRPE, SNRPG, SOD1, SPCS2P4, SPDL1, SQOR, SRP14,
SRP9, SRSF3, SSBP1, SSR4, STARD7, STEAP1, STOML2, TAF7, TALDO1, TARS1, TCERG1, TGFBI, TMA7, TMED2, TMEM106B, TMEM14A, TMEM14B, TMEM208, TMEM258, TMEM50A, TMEM9B, TOMM20, TOMM7, TPT1, TRMT112,
TRMT5, TUBB6, TXN, TXNDC9, TXNRD1, TYMS, UBA2, UBE4A, UBL5, UFC1, UGP2, UQCR11, UQCRFS1, UQCRH, UQCRQ, USP16, UTP11, VBP1, VDAC1, VDAC2, VDAC3, VKORC1, WDR12, WDR82, WSB2,
XRCC5, YARS2, YWHAE, ZNHIT6, ZWINT
